HSPA14
Homo sapiens, CM4AI KOLF21J CRISPRi Gene Perturbation Atlas, Harmonizome

Up-regulated genes (248):
ABCC2, ABTB1, ACTL8, ADAM20, ADAM29, ADAMTSL5, AGBL4, AIPL1, AKR1C1, ALG10B, ALOX5AP, ANXA2R, ANXA8, APOL4, AQP7B, ARID1B, ARL13A, ARL5C, ASMT, ASTL, ATP1A4, B3GALNT2, B3GALT2, B3GNT8, BAALC,
BDKRB2, BHLHE41, BMP5, BTC, C10orf71, C19orf38, C8orf74, C9orf57, CATSPERH, CBLIF, CD226, CD38, CDH15, CDH6, CELA2A, CENPQ, CEP192, CEP85, CFAP157, CFAP418, CHRD, CIB3, CKMT1A, CLEC11A, CNR2,
CPHXL, CR1L, CTRB1, CTXND1, DCAF7, DDOST, DHX36, DLEC1, DLX3, DNAAF1, DNAJC19, DNAJC22, DND1, DNMT3L, DOK7, DPY19L4, DRC1, DUSP13B, DUSP26, DUSP29, EFCAB3, EIF2AK4, ELL3, ELOC, EML4,
FAAH2, FABP9, FAM9B, GABRB1, GABRD, GABRR2, GALR3, GIP, GJA3, GLRB, GLT6D1, GPR55, GSK3A, GTF2IRD2B, GUCY2D, GYPE, H4C2, HCRTR1, HGD, HLF, HRH4, HSP90B1, HTR1B, IGFL3, IGSF1,
IL18R1, IL1R2, INSC, ITGAX, ITIH2, ITIH6, KCND3, KCNH1, KCNJ9, KCNQ1, KCNV1, KEL, KLB, KLHL2, KLHL29, LAMB4, LBHD1, LDHC, LGALS2, LGI1, LMNTD1, LMOD3, LRRIQ4, LST1, LY6G6D,
MANEAL, MISP, MMP21, MPP4, MRPL2, MRPL40, MS4A13, MSANTD2, MSLN, MTURN, MUC5AC, MYO7A, NAALADL2, NAF1, NOD2, NPIPA8, NPNT, NR4A3, NTS, NUDT1, NUTM2D, NXPH3, NYX, OLFM4, OR10A2,
OR13D1, OR1L6, OR2AG2, OSTN, PADI1, PARVG, PBX3, PCBD1, PDCD10, PDE1B, PDE8A, PDIA2, PDYN, PEAK3, PGM2L1, PIGA, PIGM, PLA1A, PLCB4, PLK4, PLK5, POF1B, POPDC2, PRM1, PRPH,
PRR35, PRSS57, PTK6, PVRIG, RAF1, RASIP1, RASL10A, RGS13, RGS6, RHOJ, RNF113B, SCNN1A, SEC63, SERPINA9, SERPINB2, SIGLEC8, SKOR2, SLC23A3, SLC38A1, SLC5A7, SMIM41, SOAT2, SPANXB1, SPATA31E1, SPINT3,
SPMAP2, SPMAP2L, SPNS3, SRRM5, SST, SSX2IP, ST18, STMND1, STOM, STPG3, STRC, STX3, SULT1B1, SUN3, SUPT20HL1, SYNGR3, SYT15, TAS2R9, TCN1, THRAP3, TMED6, TMED9, TMEFF2, TMEM273, TMEM88,
TRIM74, TRPC7, TRPV6, TXNDC8, TZMP1, UBE2D4, UBE2J1, UCN, UCP3, UGT2A1, ULBP1, VIT, VPS4B, VSX2, WAS, WASF2, WSCD1, ZBED6, ZCCHC12, ZFP92, ZMYND10, ZNF813, ZPBP
